Gene list: CPC012 HCC515 6H-BRD-K74761218-10.0
Species: Homo sapiens
Database: Enrichr library LINCS L1000 Chem Pert
Set type: genes differentially expressed after treatment with a drug or compound
Resource: https://clue.io/

Up-regulated or higher (67):
CEP68, MLLT11, CLU, AAK1, DNAH3, COPS8, CCNA1, BMP15, CEACAM5, GYG2, APBA1, CCR2, DST, ACKR4, BBIP1, BFSP2, GADD45A, POU3F2, STAT3, BAP1, FAM182B, ESRRA, EDA, VCAM1, GNB5,
PLS1, ENSA, C9ORF38, CCNA2, MELK, HMOX2, FAH, CORO1A, PTPRC, GRK6, CST8, CHRDL1, TEDC2, ISOC1, DNTTIP2, C9orf40, IGHM, CYP2R1, MIA2, REX1BD, ARID4B, CACNA1D, COL4A3, CCDC144A, ATN1,
CCR1, RETREG2, ZNF586, STX1A, MYO10, DHRS7, AGBL5, PATJ, ZPBP, DBR1, ANXA7, STK10, DKK3, HSPH1, ERN1, MCOLN1, CTBP1

Down-regulated or lower (78):
- EGOT (eosinophil granule ontogeny transcript)
- PGM5 (phosphoglucomutase 5)
- SPTAN1 (spectrin alpha, non-erythrocytic 1)
- CCHCR1 (coiled-coil alpha-helical rod protein 1)
- H3C8 (H3 clustered histone 8)
- CYP2A7P1 (cytochrome P450 family 2 subfamily A member 7 pseudogene 1)
- TUBB6 (tubulin beta 6 class V)
- ABHD2 (abhydrolase domain containing 2, acylglycerol lipase)
- JMJD6 (jumonji domain containing 6, arginine demethylase and lysine hydroxylase)
- CRIPT (CXXC repeat containing interactor of PDZ3 domain)
- ERAP1 (endoplasmic reticulum aminopeptidase 1)
- APOOL (apolipoprotein O like)
- BMP7 (bone morphogenetic protein 7)
- EI24 (EI24 autophagy associated transmembrane protein)
- CYTH1 (cytohesin 1)
- JPT2 (Jupiter microtubule associated homolog 2)
- PCLAF (PCNA clamp associated factor)
- CISD1 (CDGSH iron sulfur domain 1)
- SMNDC1 (survival motor neuron domain containing 1)
- BMP3 (bone morphogenetic protein 3)
- MST1R (macrophage stimulating 1 receptor)
- XBP1 (X-box binding protein 1)
- CASP3 (caspase 3)
- SMYD3 (SET and MYND domain containing 3)
- BTBD3 (BTB domain containing 3)
- CMAS (cytidine monophosphate N-acetylneuraminic acid synthetase)
- FERMT2 (FERM domain containing kindlin 2)
- SLF2 (SMC5/6 complex localization factor 2)
- NUSAP1 (nucleolar and spindle associated protein 1)
- WNT7A (Wnt family member 7A)
- KNG1 (kininogen 1)
- APOBEC3G (apolipoprotein B mRNA editing enzyme catalytic subunit 3G)
- CTNND1 (catenin delta 1)
- ASMTL-AS1 (ASMTL antisense RNA 1)
- DYRK1B (dual specificity tyrosine phosphorylation regulated kinase 1B)
- CNOT6 (CCR4-NOT transcription complex subunit 6)
- AASDHPPT (aminoadipate-semialdehyde dehydrogenase-phosphopantetheinyl transferase)
- FHL1 (four and a half LIM domains 1)
- WSB2 (WD repeat and SOCS box containing 2)
- IL12A (interleukin 12A)
- EIF1 (eukaryotic translation initiation factor 1)
- ATP6V0E1 (ATPase H+ transporting V0 subunit e1)
- CSNK1E (casein kinase 1 epsilon)
- CREB3L1 (cAMP responsive element binding protein 3 like 1)
- AKR1C1 (aldo-keto reductase family 1 member C1)
- CACNG2 (calcium voltage-gated channel auxiliary subunit gamma 2)
- GAS8-AS1 (GAS8 antisense RNA 1)
- SPICE1 (spindle and centriole associated protein 1)
- PKLR (pyruvate kinase L/R)
- ADGRE5 (adhesion G protein-coupled receptor E5)
- ATG9A (autophagy related 9A)
- KLHDC8A (kelch domain containing 8A)
- TM4SF1 (transmembrane 4 L six family member 1)
- TSPAN4 (tetraspanin 4)
- ATP6V0A4 (ATPase H+ transporting V0 subunit a4)
- ASPN (asporin)
- BIN1 (bridging integrator 1)
- ALMS1 (ALMS1 centrosome and basal body associated protein)
- CCDC81 (coiled-coil domain containing 81)
- CALM1 (calmodulin 1)
- RNF34 (ring finger protein 34)
- PHKB (phosphorylase kinase regulatory subunit beta)
- APOBEC1 (apolipoprotein B mRNA editing enzyme catalytic subunit 1)
- DDX3X (DEAD-box helicase 3 X-linked)
- ASGR1 (asialoglycoprotein receptor 1)
- CCNH (cyclin H)
- ACTR5 (actin related protein 5)
- CDH6 (cadherin 6)
- CDHR5 (cadherin related family member 5)
- PCM1 (pericentriolar material 1)
- ARL3 (ARF like GTPase 3)
- IFNA2 (interferon alpha 2)
- DMAC2L (distal membrane arm assembly component 2 like)
- CDHR1 (cadherin related family member 1)
- ACYP2 (acylphosphatase 2)
- EAF2 (ELL associated factor 2)
- B3GALT1 (beta-1,3-galactosyltransferase 1)
- PTMA (prothymosin alpha)
